# Genes Down-Regulated In Human Asymptomatic HD BA9 Vs HD Caudate GSE129473

Organism: Homo sapiens
Source: Enrichr library HDSigDB Human 2021
Set type: gene signatures collected for Huntington's disease research
Resource: https://www.hdinhd.org/

Genes (747):
ABCA1, ABHD1, ABI3BP, ACAA2, ACAP1, ACP5, ACSBG1, ACSM5, ACTA2, ACTG2, ADAM12, ADGRG3, ADGRV1, ADORA2A, ADRA2C, AGBL1, AGT, AHCYL1, AKR1C1, AKR1C2, AKR1C3, AKR1C4, ALDH1L1, ALDH4A1, ALKAL2,
ALPK1, AMBN, ANKFN1, ANKRD34B, ANO3, ANO6, ANP32E, ANXA5, AOAH, APOC1, APOC2, APOE, APOL6, AQP1, AQP5, AQP9, ARHGAP31, ARHGEF19, ARHGEF26, ARHGEF5, ARMC3, ARPP21, ASB3, ASB4, ASPN,
ATP10D, ATP11C, ATP2A3, AUTS2, B3GALT5, BHMT2, BIN2, BMP6, BPI, BRS3, BSPRY, BST1, BTN2A1, BTN2A2, BTN2A3P, C1QTNF3, C1QTNF9, C1QTNF9B, C1S, C2, C3, C4A, C4B, C4B_2, C7,
CA12, CA8, CABLES1, CACHD1, CACNA1H, CACNG4, CALB1, CARD6, CARHSP1, CAV1, CCDC194, CCDC196, CCDC80, CCDC88C, CCN6, CD109, CD48, CD99, CDC14A, CDC42EP4, CDC50B, CDIN1, CDKN2A, CDKN2B, CEACAM1,
CEACAM5, CEACAM6, CEACAM7, CES1, CES1P1, CFAP100, CFAP300, CFLAR, CGAS, CHAT, CHI3L1, CHODL, CHRNA3, CIMAP3, CNFN, CNMD, CNN3, CNTNAP3, CNTNAP3B, CNTNAP3C, COCH, COL14A1, COL17A1, COL1A1, COL1A2,
COL8A1, COPZ2, CORT, CP, CR1, CR1L, CRABP1, CSF1, CSF2RB, CSF3R, CTAGE1, CTAGE15, CTAGE4, CTAGE6, CTAGE8, CTAGE9, CTBS, CXCL1, CXCL2, CXCL3, CXCR1, CYBRD1, CYP11A1, CYP1B1, CYP21A1P,
CYP21A2, DACT2, DCLK3, DDC, DDIT4L, DDO, DEFA5, DENND2D, DEPP1, DGAT2, DGKH, DGKK, DHRS3, DIO3OS, DISP1, DLC1, DLEC1, DLX5, DLX6, DMGDH, DMRTA1, DNAH7, DNAI1, DNAJB4, DOCK11,
DRC11, DRC7, DRD1, DRD2, DRD3, DTNBP1, EBF2, ECE2, ECEL1, ECI2, ECRG4, EEF1A1, EEF1A1P5, EFEMP1, EGFLAM, ELF1, ELK3, EMILIN1, EMX2OS, ENTHD1, EPCAM, EPHX1, EPHX2, EPS8, ERBB2,
ERMAP, ETNPPL, EVC2, EVI2B, EXOC3L2, EYA1, EYA2, F2RL1, F3, FABP6, FADS2, FAM114A1, FAM20A, FAS, FAT1, FAT2, FBLN5, FCGR2A, FCGR2B, FCGR2C, FCGR3A, FCGR3B, FCGRT, FCN1, FCN2,
FEV, FEZF1, FFAR2, FGF2, FHDC1, FMO2, FMOD, FN1, FNBP1L, FNDC3B, FOXB1, FOXO1, FTL, FZD7, GBX2, GEM, GFRA1, GINS3, GLI2, GLP1R, GLUD1, GLUD2, GMNN, GMPR, GNA12,
GNAL, GNG12, GNG5, GNG5B, GNG7, GNRH1, GOLT1A, GPC5, GPR137B, GPR139, GPR143, GPR149, GPR6, GPR75, GPR75-ASB3, GPR88, GPRC5C, GPT2, GPX3, GRAMD2A, GRHL3, GRM4, GSTM2, GUCA1A, GUCA1ANB-GUCA1A,
H4C1, H4C11, H4C12, H4C13, H4C14, H4C15, H4C16, H4C2, H4C3, H4C4, H4C5, H4C6, H4C8, H4C9, HAAO, HAND1, HAND2, HAP1, HBA1, HBA2, HBB, HBD, HCAR2, HCAR3, HEBP1,
HEY2, HEYL, HHEX, HIF1A, HK3, HKDC1, HMOX1, HOXA10, HOXA11, HOXC10, HP, HPCA, HPR, HRH3, HSPB6, HTR1B, HTR1D, HTR2C, HVCN1, IDNK, IGF2BP2, IGFBPL1, IGSF1, IGSF5, IL13RA1,
IL17RA, IL18RAP, IL1R1, IL1R2, IL2RG, IL33, INHBB, INSRR, IRAG1, IRX1, IRX3, IRX6, ISL1, ISM2, ITGB1, ITGB4, ITGB5, ITGB7, ITIH2, ITK, ITM2C, JAML, KCNE5, KCNIP2, KCNJ1,
KCNJ15, KCNN3, KCTD11, KCTD4, KHDC1, KHDC1L, KIRREL1, KL, KLF5, KLHL13, KPRP, KREMEN1, KRT14, LAMC1, LAMC2, LAMP5, LAP3, LATS2, LEPROT, LHFPL1, LHX8, LIMK2, LINGO3, LITAF, LIX1,
LMOD1, LPL, LRAT, LRMDA, LRP10, LRRC10B, LRRC3, LRRC43, LTBP2, LTF, LY75, LY75-CD302, LYPD1, LYZ, MALRD1, MAML2, MANF, MAOB, MAP3K14, MAP3K5, MAP7D3, MAPK4, MARCHF3, MAT1A, MDFI,
MEI4, MEIS2, MFAP4, MFSD2B, MGAM, MGP, MGST1, MIA2, MID1, MLC1, MME, MMP14, MMP2, MMP25, MMP9, MN1, MNDA, MOB3B, MPZL3, MR1, MRC2, MRO, MSN, MSRB1, MT1X,
MT2A, MYB, MYBPH, MYD88, MYH11, MYL9, MYO3A, MYOZ1, NCF2, NEK6, NEXN, NFATC1, NFATC2, NFE2, NHLH1, NHSL1, NIBAN1, NID1, NINL, NKAIN4, NKG7, NKX2-1, NMI, NPC2, NPL,
NPPB, NQO1, NR1I3, NRP2, NTN1, NTRK1, NTSR2, NUCB2, NUDT17, OBSCN, OGN, OLAH, ONECUT2, OPN4, OSBPL11, OSGIN1, OTOF, OXTR, P4HA1, PABPC1L, PALLD, PARD3, PASK, PAWR, PBX3,
PBXIP1, PCARE, PCDHGA10, PCDHGA11, PCDHGA12, PCDHGB6, PCP4, PCP4L1, PDCD1LG2, PDE3A, PDE7B, PDE8B, PDE9A, PDGFRL, PDLIM3, PDLIM5, PDPN, PDYN, PENK, PGF, PHEX, PHF21B, PHKA1, PHKG1, PIK3IP1,
PINLYP, PLBD1, PLEKHO2, PLIN4, PLTP, PMEPA1, PNLDC1, PNMT, PODNL1, POFUT3, PON2, PON3, POU3F4, POU4F1, PPP1R1A, PPP1R1B, PRDX4, PRKAG3, PRKCH, PRLR, PROK2, PRRG4, PSG1, PSG3, PSG4,
PSG6, PSG7, PSG8, PSG9, PTPN5, PTPN7, PYGL, PYHIN1, RAB27A, RAB34, RAPSN, RARRES2, RASD2, RASL12, RBPMS, RCN1, RDH10, RENBP, RERG, RESP18, RETN, RFX2, RFX4, RGS14, RGS20,
RGS22, RGS8, RGS9, RHOC, RHPN2, RHPN2P1, RIC8B, RIN2, RND2, RNF212, RORC, RPS27, RSPO4, RXFP2, RXRG, SAG, SALL2, SBSN, SCARA3, SDC2, SDC4, SDR42E1, SDS, SELENBP1, SELL,
SERPINA5, SERPINB1, SERPIND1, SERPINI2, SFRP4, SFT2D2, SH3BP2, SH3RF2, SHE, SHISA2, SHISA3, SHISAL2B, SIGLEC1, SIGLEC24P, SIGLECL1, SIRAL1, SIX3, SIX6, SLC14A1, SLC1A4, SLC1A5, SLC22A6, SLC25A30, SLC35D3, SLC37A2,
SLC43A3, SLC44A3, SLC7A7, SLC9A7, SLX4IP, SMOC2, SMOX, SNAP23, SNCAIP, SOCS3, SORBS1, SOX9, SPARC, SPATA13, SPEF1, SPMIP7, SPOCD1, SPON1, SPTLC3, SRGAP1, SSC5D, ST6GALNAC2, STAC, STEAP4, STK26,
STK32A, STOM, STON2, STRIP2, STRIT1, SULT1B1, SUSD2, SV2C, SYNC, SYNDIG1L, SYTL4, SYTL5, TAC1, TAGLN, TAPBPL, TBC1D10C, TBC1D16, TBL1X, TBL1Y, TDRD12, TERT, TEX15, TGFBR2, TGFBR3, TH,
THBS4, THRA, TIMP1, TIMP3, TIMP4, TLR4, TLR5, TMBIM1, TMBIM7P, TMCO4, TMEM100, TMEM158, TMEM164, TMEM176A, TMEM200B, TMEM220, TMEM255A, TMEM45A, TMEM91, TMPRSS3, TMPRSS6, TMTC1, TNFAIP2, TNFRSF10A, TNFRSF10B,
TNFRSF10C, TNFRSF10D, TNFRSF1A, TNFRSF8, TNFSF13, TNFSF14, TNK1, TP53BP2, TPD52L1, TRAF3IP2, TRIM16, TRIM16L, TRIM21, TRIM61, TRIP6, TRPS1, TTC22, TUBB2B, TXNRD1, UPK1B, USP17L1, USP17L10, USP17L11, USP17L12, USP17L13,
USP17L15, USP17L17, USP17L18, USP17L19, USP17L2, USP17L20, USP17L21, USP17L22, USP17L24, USP17L25, USP17L26, USP17L27, USP17L28, USP17L29, USP17L3, USP17L30, USP17L4, USP17L5, USP17L6P, USP17L7, USP17L8, UTRN, VAMP5, VAX1, VCAM1,
VIM, VNN1, VWA5A, WDR49, WDR93, WFIKKN2, WFS1, WNT6, WT1, WWTR1, YAP1, YPEL1, ZC3H12C, ZC3HAV1, ZFHX3, ZFP36L1, ZMYND10, ZNF217, ZNF462, ZNF467, ZNF503, ZNF516

Study: GSE129473
